Organism: Homo sapiens
Source: Harmonizome dataset CMAP Signatures of Differentially Expressed Genes for Small Molecules
Set type: small molecule perturbation
Association: gene-small molecule associations by differential expression of gene following small molecule perturbation
Measurement: gene expression by microarray

Increased expression (95):
ADAM12 CADM4 IFT54 TMPRSS6 AQP4 RGS4 OCA2 TP53I11 AASS DMWD SNAPC3 ERG28 IDS VAMP2 NEAT1 SERHL2 MEF2D NHERF2 XRCC4 ZFP30 BRF1 PDLIM5 PCDHA5 PARVA SLC48A1
LILRB2 ATXN2L IFFO1 ALOX5 RABGAP1 CXCL8 NFX1 GNG13 TRIM10 PLEKHM1 SERPINB13 NPTX1 C2orf72 ZNF652 MTRF1L NF2 CCDC85B TAP2 ALPK1 EMC1 CFAP45 MED18 ZMYND8 GNAO1 NBL1
ACVR1B DBF4B PLAU FBXO9 BAZ1B BMP1 MTCL2 NOL10 MRPS18C NOS1 ENPEP GTF2H3 MST1 COL9A3 NPFFR1 ICA1 SIPA1L3 ZNF639 DOCK5 MICAL2 GRAMD1C MFSD11 CYSLTR1 ADAM29 PLAC4
CEMIP SCAND2P ETV4 FABP3 ABCB6 AKR1B10 PLEK RALGPS1 MR1 PLXDC1 TTC38 IL18 FEZ1 LIF FBLN1 AQP3 COL5A2 SLC43A3 H1-4 NREP

Decreased expression (100):
H2BC10 SCGB2A2 INTS9 NDUFA1 DOC2A TAGLN TBC1D19 MPDU1 SIX1 TRPC4AP EIF2S3 MT1H PIK3R2 RNF141 PLXNA3 SLC12A9 HPSE TCTN1 GRB7 ARAF APPL2 YIPF5 USB1 RP2 IDI2-AS1
CINP TDRD7 SLC35H1 CTSD FMO4 GABPA LIN7B MAD1L1 SETX SMG9 SLC41A3 EFL1 CTDP1 SEMA4A DHX35 ZW10 LAMB3 GTF3C3 DET1 MRM1 FLT4 LCP1 AKTIP C6orf47 MED9
BCAS4 SPSB1 FBXO31 OSGEPL1 PLCB3 URM1 PIM2 NPY5R PTPRE UBXN6 POLR2F CMAS DNMBP MT1HL1 ZNF557 CWF19L1 ZNF586 CD302 TLR5 GNG4 DDX43 PPP2CA PDP1 ZSCAN26 INO80D
CLDND1 RASA2 DHX38 BSG CHAC1 CDCA3 SAV1 ATP8B2 ITGA2 CORO1A BIN3 SLC20A2 ZNF446 PKD2 PRCP S100A4 P2RX4 NSD1 TRMU NRSN2 DDA1 ADAM15 TOP6BL FAM169A CIRSR

Set: cetirizine-4815
